Organism: Mus musculus
Source: Enrichr library RNAseq Automatic GEO Signatures Mouse
Set type: genes differentially expressed between conditions of a GEO RNA-seq study

Up-regulated or higher (250):
Fut4 Napsa Ccl9 Kif20a Pclaf Ccnf Wdr62 Tnfrsf9 Ergic1 Kif22 Scpep1 Kcnk5 Serpinb1b Rfc5 Pvrig Cep55 Tgfbi Ptpn5 Ifi211 Nlrx1 Muc1 Anxa4 Acot7 Crmp1 Tmem106a
Gtse1 Eme1 Spc24 Klra7 Knstrn Ttc39b Ubash3b Ccl3 Mcm6 BC030867 Gmnn Cfb Gpr84 Fgr Fes Tjp2 Tacc3 Hpse Ildr1 Tifab Slc43a3 Racgap1 Tigit Sh3bp2 Lilrb4a
Uhrf1 Adap1 Tnfrsf1b S100a6 Mcm10 Cd68 Ncf2 Nfam1 Stx11 Acadl Cd14 Hnrnpa2b1 Plpp5 Cdca2 Slc49a3 Pld4 Stil Klrk1 Plek Stard3nl Fuca2 Samsn1 Litaf Ccnb2 Csf1r
Cdc25c Tyrobp Ccr5 Bhlhe40 Kif18b Cdca3 Msr1 Ctsb Sulf2 Cdk1 Ccl2 Tgm1 Slbp Cit Ncaph Hic1 Asf1b Bcl6b Casp7 Hck Irag2 Stmn1 Entpd1 Plk1 Cnih3
Ccnb1 Plscr1 2610318N02Rik Rgs1 Csf3r Mcm5 Klra6 Dok3 Cd300lf Cenpa Pglyrp1 Skap2 Ccl4 Calcb Insc F10 Mlkl Perp Myo1f Tbx21 Cdkn1a Lyz2 Pimreg Srgap3 Nr4a2
Rad51 Acod1 Gm13237 Ms4a4a Mcemp1 Myadm Gzmk Troap Fignl1 Prr13 Myo1c Tmem25 Vsig4 Fcgr3 Spc25 Cdca5 Smim3 Birc5 Ifitm3 Ccl6 Nmral1 Slc16a3 Unc119 Gzmb Gpld1
Ip6k3 Tcf19 Ifitm2 Wfdc17 Ly6a2 Anxa2 Fabp7 Mrgpra2b Sh2d2a Folr2 Bcl2a1d Plin2 Clec4a1 Dpep2 Bcl2a1b Coro2a Tlr13 Gad1-ps Crem Gpr31b Irf8 Cd300c2 Lgals3 Mxd3 Hmgb2
Lrmda Gzma Irf5 Mapre2 Clec4a3 Klrc2 Tpx2 Lpcat2 Rcan1 Fam20c Bub1b Lag3 Cd300a Grn Rrm2 Dram1 Alox5ap Slc2a10 Iqgap3 Mmd Ikzf3 Adss1 Casp3 GM14548 Hp
Sirpa Slamf7 Cdca8 Nsl1 Incenp Fasl Rpa2 Gsto1 Itih5 Trem1 Jdp2 Gsr Dtl Cdc45 Efhd2 Rab36 Mefv Csf2rb Bspry C5ar1 Ldlrad3 Fcer1g Klrc1 Slc75a1 Trem2
Tmem38b Mmp8 Treml4 Cyp2ab1 Ptger2 Cdc20 Atcay Fcgr2b Sirpb1a Tmbim1 Aurkb Cish Ugt1a10 E2f7 St14 Gabarapl1 Tk1 Pdcd1 Atf3 Ncapd2 Pik3ap1 Ctsh Aurka Lig1 Rad54l

Down-regulated or lower (249):
Trat1 Abcc5 Rnf167 Arhgap15 Xkrx Plec Tubb2a Ly6c1 Itgb3 Itgae Dpp4 Acss2 Gm15280 Kdm3a Sun2 Tmie Amigo2 Trmo Tnfrsf26 Ampd1 Prrg1 Rasgrp1 Cyp2s1 Insr Inpp4b
4930523C07Rik Ly75 Scart2 Orai2 Itk Dmbt1 Slc10a1 Gvin4 Fyb1 Ldhb Il27ra Tnfaip8l2 Aadacl2fm2 Patj Tmeff1 Tgtp1 Gpr146 Tmem35a Scml4 Cdipt Socs3 Dnajb2 Fam169b Gm12185 Pdk1
Klhl6 Slc17a9 Ldlrap1 Rnf145 Usp28 S1pr4 Vwa3b Cnr2 Ssbp2 Frmd8 Selenop Zfp60 Clcf1 Cmah Mideas Dnttip2 Yme1l1 Tmem71 Usp2 Stim1 Atp1b1 Slc16a5 Plcxd2 Txnip Eng
Cbr1 Ccr7 Sit1 Kbtbd11 Ppp1r3f Kcnh3 Fam78a Adgrg5 Igsf23 Ablim1 Tsc22d3 Nckap5l Tnfrsf22 Oxr1 Arid5a Kcnj16 Vmac Ighg1 Klhl3 H2-Ob Afap1 Bace1 Arhgef18 H2-Oa Jak1
Mga Marchf7 Ccnjl Tet3 Mmp15 Cyth1 Arl4c Nim1k Teddm3 Galnt10 Trib2 Rabac1 Gm14928 Ripor2 Tspan9 Tha1 Siah1a Evl Trib3 GM10800 Grap Klf3 Gm11346 Csde1 Ikbke
Bcl9 Igfbp4 Madd Rflnb Zfp747 Cdkn2d Chst15 Il4ra Tmem108 Scmh1 Rarg Cd69 Tnfaip8l1 Bambi-ps1 Patl2 Nsg2 Treml2 Mbnl1 Gpr132 Foxp1 Gpr18 Plekha6 Aven Ccr9 Macf1
Eya2 Kif23 Acvrl1 Entpd5 St6gal1 St8sia1 Kcna2 Ssh2 Als2cl Grap2 Peli1 Pomgnt2 Cyp39a1 Slc12a7 Gm20696 Acp5 Ndrg2 Calcrl Fbxl12 Fam186b Aqp11 Tec Pdlim1 Npc2 Map7
Slc6a19 Map4k3 Pde4b Akr1c13 Hid1 Arl5c Bcl9l Adcy6 Irs2 Rab3ip Cacna2d4 GM10719 Rcn3 Smap2 Iigp1 Dtx1 Il7r Dipk1a AI467606 Actn1 Zhx2 Tlr12 Skap1 Add3 Camsap2
Emb Lypd6b Sptbn1 Zp3r Gtf2i S1pr1 GM10801 Zfp874b BC106179 Tuba1a Kcnmb4 Pik3ip1 Mettl8 Cripto Ms4a6b Zfp866 Sell Slc11a2 Dmtf1 Art4 Rbbp8nl Hpcal1 Fas Cd8b1 Satb1
Tubb3 Smg9 Rapgef6 Sh3kbp1 Tdrp Sgk3 Pals1 Dntt Tgtp2 Dusp10 Gpbp1 Usp8 Cd247 Stx2 Aqp3 Pmepa1 Dgka Lef1 Pced1b Klf13 Lipa Alkbh4 Wac Mia3

Set: Various Tox Tumor-Infiltrating Over-Expressing GSE126973 4
Study: GSE126973
